Set: hymecromone-5684
Species: Homo sapiens
Database: Harmonizome dataset CMAP Signatures of Differentially Expressed Genes for Small Molecules
Set type: small molecule perturbation
Association: gene-small molecule associations by differential expression of gene following small molecule perturbation
Measurement: gene expression by microarray

Increased expression (100):
- ADAMTSL4 (ADAMTS like 4)
- ADGRE3 (adhesion G protein-coupled receptor E3)
- AKAP1 (A-kinase anchoring protein 1)
- ATP2B2 (ATPase plasma membrane Ca2+ transporting 2)
- BHMT2 (betaine--homocysteine S-methyltransferase 2)
- CACNB4 (calcium voltage-gated channel auxiliary subunit beta 4)
- CCDC71 (coiled-coil domain containing 71)
- CCT8 (chaperonin containing TCP1 subunit 8)
- CEACAM3 (CEA cell adhesion molecule 3)
- CEP250 (centrosomal protein 250)
- CFAP69 (cilia and flagella associated protein 69)
- CLBA1 (clathrin binding box of aftiphilin containing 1)
- CLEC11A (C-type lectin domain containing 11A)
- COL5A2 (collagen type V alpha 2 chain)
- CPS1 (carbamoyl-phosphate synthase 1)
- CRY2 (cryptochrome circadian regulator 2)
- CSTA (cystatin A)
- CYP4B1 (cytochrome P450 family 4 subfamily B member 1)
- DNAJC4 (DnaJ heat shock protein family (Hsp40) member C4)
- DPPA4 (developmental pluripotency associated 4)
- DRD2 (dopamine receptor D2)
- DYNC1LI2 (dynein cytoplasmic 1 light intermediate chain 2)
- EMSY (EMSY transcriptional repressor, BRCA2 interacting)
- EPB41L1 (erythrocyte membrane protein band 4.1 like 1)
- ERO1B (endoplasmic reticulum oxidoreductase 1 beta)
- FAM53B (family with sequence similarity 53 member B)
- FBXO2 (F-box protein 2)
- FGFBP1 (fibroblast growth factor binding protein 1)
- FHL1 (four and a half LIM domains 1)
- GABRA2 (gamma-aminobutyric acid type A receptor subunit alpha2)
- GABRB2 (gamma-aminobutyric acid type A receptor subunit beta2)
- GAD2 (glutamate decarboxylase 2)
- GK (glycerol kinase)
- GNA14 (G protein subunit alpha 14)
- GRIN2A (glutamate ionotropic receptor NMDA type subunit 2A)
- GRIP2 (glutamate receptor interacting protein 2)
- H1-6 (H1.6 linker histone, cluster member)
- H4C5 (H4 clustered histone 5)
- HOXB5 (homeobox B5)
- HPGD (15-hydroxyprostaglandin dehydrogenase)
- HUWE1 (HECT, UBA and WWE domain containing E3 ubiquitin protein ligase 1)
- IGHG1 (immunoglobulin heavy constant gamma 1 (G1m marker))
- IGLJ3 (immunoglobulin lambda joining 3)
- KCNS1 (potassium voltage-gated channel modifier subfamily S member 1)
- KDM5C (lysine demethylase 5C)
- KMO (kynurenine 3-monooxygenase)
- LOC390998
- LTBP4 (latent transforming growth factor beta binding protein 4)
- LYVE1 (lymphatic vessel endothelial hyaluronan receptor 1)
- MAGEA5P (MAGE family member A5, pseudogene)
- MAOA (monoamine oxidase A)
- MAP3K8 (mitogen-activated protein kinase kinase kinase 8)
- MBD3 (methyl-CpG binding domain protein 3)
- MECOM (MDS1 and EVI1 complex locus)
- MR1 (major histocompatibility complex, class I-related)
- MRNIP (MRN complex interacting protein)
- MYOD1 (myogenic differentiation 1)
- MYOM2 (myomesin 2)
- NCF4 (neutrophil cytosolic factor 4)
- NF1 (neurofibromin 1)
- NOL12 (nucleolar protein 12)
- OBSCN (obscurin, cytoskeletal calmodulin and titin-interacting RhoGEF)
- ONECUT2 (one cut homeobox 2)
- P2RY1 (purinergic receptor P2Y1)
- PAX2 (paired box 2)
- PDE4DIP (phosphodiesterase 4D interacting protein)
- PGLYRP4 (peptidoglycan recognition protein 4)
- PLAAT2 (phospholipase A and acyltransferase 2)
- PTGDS (prostaglandin D2 synthase)
- PTPN22 (protein tyrosine phosphatase non-receptor type 22)
- PTPRC (protein tyrosine phosphatase receptor type C)
- RAG1 (recombination activating 1)
- RB1 (RB transcriptional corepressor 1)
- RGS5 (regulator of G protein signaling 5)
- S100A8 (S100 calcium binding protein A8)
- SHANK2 (SH3 and multiple ankyrin repeat domains 2)
- SIGLEC7 (sialic acid binding Ig like lectin 7)
- SKP2 (S-phase kinase associated protein 2)
- SLC12A4 (solute carrier family 12 member 4)
- SLC66A1 (solute carrier family 66 member 1)
- SNTA1 (syntrophin alpha 1)
- SOX30 (SRY-box transcription factor 30)
- SRC (SRC proto-oncogene, non-receptor tyrosine kinase)
- SSPN (sarcospan)
- ST3GAL4 (ST3 beta-galactoside alpha-2,3-sialyltransferase 4)
- STRN3 (striatin 3)
- SYN1 (synapsin I)
- TCP10L3 (t-complex 10 like 3 (pseudogene))
- TCP11L1 (t-complex 11 like 1)
- TECTA (tectorin alpha)
- THBS3 (thrombospondin 3)
- TMEM242 (transmembrane protein 242)
- TMEM8B (transmembrane protein 8B)
- TNFRSF25 (TNF receptor superfamily member 25)
- TNN (tenascin N)
- TPMT (thiopurine S-methyltransferase)
- TRIB2 (tribbles pseudokinase 2)
- TRPC1 (transient receptor potential cation channel subfamily C member 1)
- TRPC4 (transient receptor potential cation channel subfamily C member 4)
- ZBTB17 (zinc finger and BTB domain containing 17)

Decreased expression (99):
- LONRF3 (LON peptidase N-terminal domain and ring finger 3)
- INPP1 (inositol polyphosphate-1-phosphatase)
- MGC12488
- NES (nestin)
- BMP15 (bone morphogenetic protein 15)
- SPAG4 (sperm associated antigen 4)
- ABCA12 (ATP binding cassette subfamily A member 12)
- TGFBR3 (transforming growth factor beta receptor 3)
- TBX19 (T-box transcription factor 19)
- LAX1 (lymphocyte transmembrane adaptor 1)
- HOXA4 (homeobox A4)
- CRIP1 (cysteine rich protein 1)
- STIM1 (stromal interaction molecule 1)
- PBLD (phenazine biosynthesis like protein domain containing)
- ZKSCAN3 (zinc finger with KRAB and SCAN domains 3)
- ITFG2 (integrin alpha FG-GAP repeat containing 2)
- ERN2 (endoplasmic reticulum to nucleus signaling 2)
- CIRSR (corepressor of RBPJ and splicing regulator)
- FAM169A (family with sequence similarity 169 member A)
- PTPN14 (protein tyrosine phosphatase non-receptor type 14)
- IFITM1 (interferon induced transmembrane protein 1)
- SRPX (sushi repeat containing protein X-linked)
- GPR3 (G protein-coupled receptor 3)
- HERC6 (HECT and RLD domain containing E3 ubiquitin protein ligase family member 6)
- RIPK4 (receptor interacting serine/threonine kinase 4)
- NKAIN1 (sodium/potassium transporting ATPase interacting 1)
- RPH3AL (rabphilin 3A like (without C2 domains))
- ITGA2 (integrin subunit alpha 2)
- KDM8 (lysine demethylase 8 (putative))
- ZNF205 (zinc finger protein 205)
- ADAM15 (ADAM metallopeptidase domain 15)
- CDKL3 (cyclin dependent kinase like 3)
- CYP26A1 (cytochrome P450 family 26 subfamily A member 1)
- ITGA5 (integrin subunit alpha 5)
- LOC100272216
- PPT2 (palmitoyl-protein thioesterase 2)
- LIME1 (Lck interacting transmembrane adaptor 1)
- MYL5 (myosin light chain 5)
- NPFFR1 (neuropeptide FF receptor 1)
- KLF2 (KLF transcription factor 2)
- SPINK5 (serine peptidase inhibitor Kazal type 5)
- OPRPN (opiorphin prepropeptide)
- SLC68A1 (solute carrier family 68 member 1)
- ZBED1 (zinc finger BED-type containing 1)
- PDE6C (phosphodiesterase 6C)
- MTNAP1 (mitochondrial nucleoid associated protein 1)
- POLH (DNA polymerase eta)
- ACTL8 (actin like 8)
- AMH (anti-Mullerian hormone)
- DBR1 (debranching RNA lariats 1)
- BST2 (bone marrow stromal cell antigen 2)
- ZNF134 (zinc finger protein 134)
- ACAD10 (acyl-CoA dehydrogenase family member 10)
- C1orf105 (chromosome 1 open reading frame 105)
- LRRC61 (leucine rich repeat containing 61)
- ARMCX2 (armadillo repeat containing X-linked 2)
- CDHR2 (cadherin related family member 2)
- SCN10A (sodium voltage-gated channel alpha subunit 10)
- PDK1 (pyruvate dehydrogenase kinase 1)
- TDRD12 (tudor domain containing 12)
- TSC22D4 (TSC22 domain family member 4)
- IFT54 (intraflagellar transport 54)
- DGAT1 (diacylglycerol O-acyltransferase 1)
- APLP1 (amyloid beta precursor like protein 1)
- POU4F2 (POU class 4 homeobox 2)
- CLGN (calmegin)
- RAB3D (RAB3D, member RAS oncogene family)
- ECHDC3 (enoyl-CoA hydratase domain containing 3)
- EXTL3 (exostosin like glycosyltransferase 3)
- MACF1 (microtubule actin crosslinking factor 1)
- LRP3 (LDL receptor related protein 3)
- TMC5 (transmembrane channel like 5)
- LRRC37A3 (leucine rich repeat containing 37 member A3)
- AHDC1 (AT-hook DNA binding motif containing 1)
- ARRB1 (arrestin beta 1)
- SHARPIN (SHANK associated RH domain interactor)
- MED9 (mediator complex subunit 9)
- TIGD6 (tigger transposable element derived 6)
- FARP2 (FERM, ARH/RhoGEF and pleckstrin domain protein 2)
- FMO4 (flavin containing dimethylaniline monoxygenase 4)
- CLN6 (CLN6 transmembrane ER protein)
- CYP1A1 (cytochrome P450 family 1 subfamily A member 1)
- CHST2 (carbohydrate sulfotransferase 2)
- AMT (aminomethyltransferase)
- SLC25A21 (solute carrier family 25 member 21)
- CAPN5 (calpain 5)
- CD70 (CD70 molecule)
- ADAP2 (ArfGAP with dual PH domains 2)
- PTK6 (protein tyrosine kinase 6)
- CCP110 (centriolar coiled-coil protein 110)
- SPTLC3 (serine palmitoyltransferase long chain base subunit 3)
- CNGB3 (cyclic nucleotide gated channel subunit beta 3)
- HDAC11 (histone deacetylase 11)
- RIN2 (Ras and Rab interactor 2)
- RNPEPL1 (arginyl aminopeptidase like 1)
- PGPEP1 (pyroglutamyl-peptidase I)
- LTC4S (leukotriene C4 synthase)
- PHLPP1 (PH domain and leucine rich repeat protein phosphatase 1)
- DFFB (DNA fragmentation factor subunit beta)
